Gene set: CRCGN014_HEPG2_24H:J08
Species: Homo sapiens
Database: Harmonizome dataset Carcinogenome Chemical Perturbation Carcinogenicity Signatures
Description: n,n-dimethyl-n'-[3-(trifluoromethyl)phenyl]urea 20.1 um perturbation at 24 h in HEPG2 (Carcinogenome)
Set type: small molecule perturbation
Association: gene-small molecule perturbation associations by differential expression of gene following small molecule perturbation
Measurement: gene expression by L1000 assay

Increased expression (15):
- CHMP6 (charged multivesicular body protein 6)
- STAP2 (signal transducing adaptor family member 2)
- DYNLT3 (dynein light chain Tctex-type 3)
- PLSCR1 (phospholipid scramblase 1)
- TREM1 (triggering receptor expressed on myeloid cells 1)
- CARMIL1 (capping protein regulator and myosin 1 linker 1)
- ABCC5 (ATP binding cassette subfamily C member 5)
- MYLK (myosin light chain kinase)
- PLS1 (plastin 1)
- CXCL2 (C-X-C motif chemokine ligand 2)
- CCDC85B (coiled-coil domain containing 85B)
- NENF (neudesin neurotrophic factor)
- CDPF1 (cysteine rich DPF motif domain containing 1)
- SMARCD2 (SWI/SNF related BAF chromatin remodeling complex subunit D2)
- CEP57 (centrosomal protein 57)

Decreased expression (19):
CCNB2 RNF167 CASP7 HSD17B11 ST6GALNAC2 LDHD ACOT9 PCNA GTPBP8 SLC35F2 OGDH ITFG1 RAI14 ANKRD10 GNAS OXA1L TCERG1 TLCD3A CDC25B
